Silenced gene: CHFR
Species: Homo sapiens
Database: CM4AI KOLF21J CRISPRi Gene Perturbation Atlas, Harmonizome

Up-regulated genes (299):
SLC22A14, BHLHA15, LOC114841035, PPBP, MS4A5, IL21R, AKAP14, TSKS, CNTN5, CD48, ADAM9, TMEM132C, PLB1, CXCR5, AMN, LCN9, TEX264, IFITM10, LPA, C8A, LRRC31, PCDHA13, LGALS14, IRF7, CCDC179,
VWA7, MAP1LC3C, UGT1A8, SCN2A, BMX, HIPK4, GOLGA8H, GREP1, CALR3, SCNN1G, ZNF491, HLA-DOB, ASCL3, TPTE, TTC29, C10orf67, CA5A, PNPO, DMP1, ST3GAL1, TCIRG1, ANOS1, TMIGD2, ADNP2, CD163L1,
COX10, PON1, CORO6, CSDC2, TBX1, SERPINB3, PLIN1, NLRP10, PPEF2, H3C3, OTOGL, SCPEP1, POU2F2, CRYBA4, SNX31, RARS2, SHC4, CENPV, PODNL1, ATP6V1E2, C20orf202, FAM163A, GMFG, DUXB, HES3,
ADPRS, VTN, ELMO3, B3GNT4, ZCCHC7, FADS6, CIST1, FKBP11, ERFL, CALY, COL19A1, TMEM121, LY96, LOC124906892, BANF2, RPH3A, ABI3, SUMO4, FRG2C, TFAP2E, COX8C, INPP4B, PRKCQ, NKX3-2, SCGN,
CDC42SE1, FAM9B, TMEM70, SRGN, C20orf144, HCCS, ADGRE5, HID1, IFNE, EXD1, KIF2B, SSC5D, SNX5, ACSL5, C1orf50, SLC37A3, ABCC9, ACOT1, GZMM, KLK6, HTR3E, RBM33, RIPPLY2, MLN, BTNL9,
CD22, GRIP2, GPR143, GRIN3A, WDR1, NANOS3, EMCN, CMPK2, FAM81B, IARS2, LPAR5, CRABP1, PDF, LCN2, FAM90A1, C1orf74, ACTL8, SLC28A3, OR4D1, F2, DEFB131B, CARNS1, FXYD2, LTBP2, TRHR,
MCHR1, FITM2, NME5, TNFRSF13B, APOBEC4, OR2A7, MSANTD1, EGR3, TRPM8, CD276, MAPK8IP2, ANKRD40CL, PLGLB2, ACKR3, TEX13B, C11orf87, SMIM40, FYB2, EFCAB9, SIAH3, C13orf46, SYT15, APBB1IP, SEL1L2, CLEC6A,
GYPE, TAFA5, RBAK, GINS2, PLCZ1, LRRTM2, ABCG5, PRSS50, GBX1, TMEM119, TBATA, FOSB, KCTD19, MED16, OTULINL, PPP1R9B, GGTA1, AP2S1, ANKRD53, CLCF1, GRM2, BRIX1, TRPM5, STAP1, RGS10,
OOSP4A, ATP4A, PYROXD1, PCDHB11, ESPNL, CRHBP, DGAT2L6, ELOVL3, PRG2, TEKT1, SLC5A1, C1QTNF12, TAS2R31, NUP188, IQCJ, DDTL, CXCR4, EME2, RGS22, PSTPIP2, CSNK1A1L, MEIKIN, SSTR3, MAN2C1, KAT5,
INHBC, OLFML1, MAPK11, PCDHGA7, PON3, RAB11B, TCAF2, RNF103, AGT, SIPA1L2, MUC20, H3C13, DUSP2, SUPT5H, MAMLD1, IL20RA, VCX3B, MPZL2, ARSH, TMEM86B, C22orf31, EPO, DRC10, C1orf56, DUSP29,
GPR137C, ASAH2, PHC2, PDK4, SPINK9, SMIM45, F2RL2, SPMIP8, MUC16, TNNI2, MSR1, ZNFX1, WNT3A, CLDN23, SLC22A31, ART4, ENTPD3, SEC23IP, PCSK5, OR56A4, ASGR2, CD1C, DGAT2, TNFRSF18, MAP3K12,
LY86, BTLA, NOVA1, FAM163B, GBP4, ISL2, EIF4EBP3, DNAH12, CTF1, CD300A, TTLL13, CA9, LRRC26, CFAP299, DDIT4, MYLK2, IL36R, OR5V1, DAPL1, FAM240C, LGR6, TMPPE, RDH16, NLRP3
